Set: BRD-A24514565_warfarin_PC3_24.0_h_10.0_um
Species: Homo sapiens
Database: Harmonizome dataset LINCS L1000 CMAP Signatures of Differentially Expressed Genes for Small Molecules
Set type: small molecule perturbation
Association: gene-small molecule associations by differential expression of gene following small molecule perturbation
Measurement: gene expression by L1000 assay

Increased expression (5):
ABAT, AGT, BGN, IGHM, POSTN

Decreased expression (26):
- ATG3 (autophagy related 3)
- CAV2 (caveolin 2)
- CSTA (cystatin A)
- EGR3 (early growth response 3)
- G0S2 (G0/G1 switch 2)
- GPNMB (glycoprotein nmb)
- GREM1 (gremlin 1, DAN family BMP antagonist)
- GULP1 (GULP PTB domain containing engulfment adaptor 1)
- HLA-DQA1 (major histocompatibility complex, class II, DQ alpha 1)
- HOXD1 (homeobox D1)
- IRS1 (insulin receptor substrate 1)
- LCN2 (lipocalin 2)
- LEF1 (lymphoid enhancer binding factor 1)
- MAN1A1 (mannosidase alpha class 1A member 1)
- MARCKS (myristoylated alanine rich protein kinase C substrate)
- PEG10 (paternally expressed 10)
- RAD51AP1 (RAD51 associated protein 1)
- REEP5 (receptor accessory protein 5)
- SEMA3C (semaphorin 3C)
- SGCE (sarcoglycan epsilon)
- SGK1 (serum/glucocorticoid regulated kinase 1)
- SLC25A4 (solute carrier family 25 member 4)
- SPARC (secreted protein acidic and cysteine rich)
- SST (somatostatin)
- TOX3 (TOX high mobility group box family member 3)
- UFM1 (ubiquitin fold modifier 1)
